Organism: Homo sapiens
Source: Harmonizome dataset Carcinogenome Chemical Perturbation Carcinogenicity Signatures
Set type: small molecule perturbation
Association: gene-small molecule perturbation associations by differential expression of gene following small molecule perturbation
Measurement: gene expression by L1000 assay

Increased expression (1):
TLCD3A

Decreased expression (1):
- TARBP1 (tRNA guanosine 2 -O-methyltransferase TARBP1)

Gene set: CRCGN015_MCF10A_48H:D12
metronidazole 11.5 um perturbation at 48 h in MCF10A (Carcinogenome)
